Organism: Homo sapiens
Source: CM4AI KOLF21J CRISPRi Gene Perturbation Atlas, Harmonizome

Up-regulated genes (280):
AADAT, AANAT, ABCC9, ABLIM3, ADAT3, AGBL3, AGR2, AIFM3, AKAP14, ANGPTL2, ANKRD11, ANKRD65, AP1B1, ARHGAP36, ARHGEF10L, ARMCX5-GPRASP2, ARR3, ARSI, BATF2, BPNT1, BTC, BTN1A1, BTNL9, C19orf38, C22orf31,
C2orf72, C8orf74, CABP4, CALML5, CASR, CBARP, CCDC70, CCDC78, CD22, CD27, CD28, CD48, CD5, CD93, CDH10, CHCT1, CLC, CLEC19A, CLIC5, CMTM4, CNIH1, COPZ2, CORO6, CPB2, CRHBP,
CRHR1, CSAG3, CYP4A22, DAO, DDX54, DHRS9, DIO2, DLL4, DNAAF6, DNAJA3, DND1, DNM1L, DRC1, DUSP29, DUXB, EHMT1, ELAVL4, ENDOU, EPHA5, EPHB3, ERVFRD-1, EZHIP, FAM217A, FAM240A, FBP1,
FBRSL1, FFAR4, FGF7, FIMP1, FMO3, FPR2, GAL3ST2, GCK, GDF7, GFY, GGTA1, GK3, GNG5B, GPR20, GPR61, GPR85, GPRC6A, GRAMD1A, GRAPL, GRM1, H2BW2, H3-3B, H3C14, H3C8, HCRT,
HMGCLL1, HSCB, HSPA8, ICAM5, IFITM10, IGFL3, IGFL4, IL31RA, INPPL1, INSYN1, IP6K1, IRF8, ITGAD, KAZALD1, KCNA5, KCNA6, KRTAP5-11, LACTBL1, LARGE2, LIX1, LMO1, LMOD3, LOC112694756, LRCH4, LRRC10B,
LRRC36, LRRC43, LRRC70, LRRIQ3, LRRN4CL, LY86, MADCAM1, MAG, MAGEA2B, MAGEB17, MAGIX, MAP3K19, MAST2, MBD3L1, MEI1, METTL1, MISP, MMP28, MROH6, MRPL24, MS4A15, MSANTD1, MTNAP1, MUSK, MYO7A,
MZB1, NEUROD2, NIM1K, NME4, NME5, NOTCH2NLC, NPAP1, NPIPA7, NPPC, NTN5, NTRK1, OAF, OLIG1, OPRM1, OR2A42, OR52H1, PADI1, PAM16, PANK1, PARVG, PCDHA6, PCDHA7, PCDHGA4, PECAM1, PIH1D2,
PIK3R6, PLAAT1, PNMA5, PNMA6E, PNMA6F, POF1B, POLR2C, POSTN, PPP1R36, PPP3R1, PRLHR, PRR22, PRR29, PRSS36, PRSS55, PSMD1, PTGDS, PTH1R, PTH2, PTPRB, RAB36, RAD51AP2, RAMACL, RAPSN, RBKS,
RBM18, RBM24, RBM46, RIBC1, RIIAD1, RNF121, RORC, RPA4, RPL7L1, RRP15, RSPO1, RTL5, SACS, SAMD5, SCAMP2, SCFD1, SCN3A, SCT, SERPINB4, SH3GL1, SHISA3, SIGLEC7, SIX2, SLC25A29, SLC26A3,
SLC35F6, SLC37A1, SLC38A8, SLC5A2, SLC6A20, SLC8A3, SMIM22, SMIM47, SMLR1, SNAP25, SPATA16, SPINK9, SPNS3, STAMBP, STYXL2, SYT5, TBK1, TERB1, TEX48, TGM3, THEM6, TMEM100, TMEM109, TMEM132E, TMEM225B,
TMEM40, TMEM86A, TMEM88, TMPRSS4, TNNI1, TNS4, TOM1L1, TOP3B, TPPP2, TREX2, TRIM55, TRIM72, TRPC5OS, TRPM2, TSGA13, TUBB1, TULP3, UBE2Q2, UFSP1, UPP2, USP42, UTP14A, VCX3B, VWF, ZFX,
ZMYND12, ZNF397, ZNF441, ZNF701, ZNF705D

Silenced gene: CHAC2
